Gene set: BA-74-BQ33_0.1uM
Species: Homo sapiens
Database: Harmonizome dataset NIBR DRUG-seq U2OS MoA Box Gene Expression Profiles
Description: Dose=0.1uM, Cevoglitazar, PPARgamma Agonists;PPARalpha Agonists targeting PPARA, PPARG (Novartis, 10175076)
Link: https://pubchem.ncbi.nlm.nih.gov/compound/10175076
Set type: drug perturbation
Association: gene-drug perturbation associations by differential expression of gene following drug perturbation
Measurement: gene expression by RNA-seq

Increased expression (13):
NUDC, ARF6, PMEPA1, SPCS1, APEX1, PDLIM4, SDC4, TNFRSF12A, PRDX2, EIF3G, PPIB, PHC2, TIMP1

Decreased expression (3):
RPL32 TANGO6 RBM28
